Set: Docetaxel (Trihydrate)_CHP-212
Species: Homo sapiens
Database: Harmonizome dataset Tahoe Therapeutics Tahoe 100M Perturbation Atlas
Description: Docetaxel (Trihydrate) perturbation in CHP-212 cell line (Tahoe Therapeutics)
Set type: drug perturbation
Association: gene-drug perturbation associations by differential expression of gene following drug perturbation
Measurement: gene expression by RNA-seq

Increased expression (100):
- VCL (vinculin)
- FMN1 (formin 1)
- ZSWIM6 (zinc finger SWIM-type containing 6)
- LSAMP (limbic system associated membrane protein)
- HSP90AA1 (heat shock protein 90 alpha family class A member 1)
- TLE4 (TLE family member 4, transcriptional corepressor)
- DDX5 (DEAD-box helicase 5)
- GLCCI1 (glucocorticoid induced 1)
- STAT1 (signal transducer and activator of transcription 1)
- LPIN1 (lipin 1)
- HNRNPA2B1 (heterogeneous nuclear ribonucleoprotein A2/B1)
- ANTXR1 (ANTXR cell adhesion molecule 1)
- TPM1 (tropomyosin 1)
- PBX1 (PBX homeobox 1)
- THBS1 (thrombospondin 1)
- PDZRN3 (PDZ domain containing ring finger 3)
- ROBO2 (roundabout guidance receptor 2)
- TPST1 (tyrosylprotein sulfotransferase 1)
- TOP2A (DNA topoisomerase II alpha)
- VMP1 (vacuole membrane protein 1)
- PRKCA (protein kinase C alpha)
- MYH9 (myosin heavy chain 9)
- UNC5C (unc-5 netrin receptor C)
- FNDC3A (fibronectin type III domain containing 3A)
- DHX9 (DExH-box helicase 9)
- SET (SET nuclear proto-oncogene)
- DNAJC5 (DnaJ heat shock protein family (Hsp40) member C5)
- BCAS3 (BCAS3 microtubule associated cell migration factor)
- STK38L (serine/threonine kinase 38 like)
- FERMT2 (FERM domain containing kindlin 2)
- RNF213 (ring finger protein 213)
- OSBPL8 (oxysterol binding protein like 8)
- GREM2 (gremlin 2, DAN family BMP antagonist)
- HIF1A (hypoxia inducible factor 1 subunit alpha)
- NR4A3 (nuclear receptor subfamily 4 group A member 3)
- ADGRB3 (adhesion G protein-coupled receptor B3)
- TPM4 (tropomyosin 4)
- FAM13B (family with sequence similarity 13 member B)
- TENM4 (teneurin transmembrane protein 4)
- MMP16 (matrix metallopeptidase 16)
- EEF1A1 (eukaryotic translation elongation factor 1 alpha 1)
- OLA1 (Obg like ATPase 1)
- FRMD4A (FERM domain containing 4A)
- COL4A2 (collagen type IV alpha 2 chain)
- PUM2 (pumilio RNA binding family member 2)
- ARGLU1 (arginine and glutamate rich 1)
- LUC7L3 (LUC7 like 3 pre-mRNA splicing factor)
- HSPA8 (heat shock protein family A (Hsp70) member 8)
- RSRC2 (arginine and serine rich coiled-coil 2)
- FLNA (filamin A)
- LGR5 (leucine rich repeat containing G protein-coupled receptor 5)
- CALM2 (calmodulin 2)
- MED13L (mediator complex subunit 13L)
- RUNX1T1 (RUNX1 partner transcriptional co-repressor 1)
- ADARB1 (adenosine deaminase RNA specific B1)
- GAB2 (GRB2 associated binding protein 2)
- HERC1 (HECT and RLD domain containing E3 ubiquitin protein ligase family member 1)
- GPCPD1 (glycerophosphocholine phosphodiesterase 1)
- BIRC2 (baculoviral IAP repeat containing 2)
- CDC27 (cell division cycle 27)
- RBMS3 (RNA binding motif single stranded interacting protein 3)
- ADAMTS9 (ADAM metallopeptidase with thrombospondin type 1 motif 9)
- PPP2R5E (protein phosphatase 2 regulatory subunit B'epsilon)
- MAP4 (microtubule associated protein 4)
- LRP1B (LDL receptor related protein 1B)
- MX2 (MX dynamin like GTPase 2)
- RAD51B (RAD51 paralog B)
- CTDSPL2 (CTD small phosphatase like 2)
- MRTFA (myocardin related transcription factor A)
- JMJD1C (jumonji domain containing 1C)
- MALT1 (MALT1 paracaspase)
- SETD2 (SET domain containing 2, histone lysine methyltransferase)
- SREK1 (splicing regulatory glutamic acid and lysine rich protein 1)
- KCTD16 (potassium channel tetramerization domain containing 16)
- ACTR3 (actin related protein 3)
- TANC1 (tetratricopeptide repeat, ankyrin repeat and coiled-coil containing 1)
- ANKS1A (ankyrin repeat and sterile alpha motif domain containing 1A)
- RSU1 (Ras suppressor protein 1)
- KLHL13 (kelch like family member 13)
- HIVEP2 (HIVEP zinc finger 2)
- CUX2 (cut like homeobox 2)
- PEAK1 (pseudopodium enriched atypical kinase 1)
- PRKD3 (protein kinase D3)
- HSPH1 (heat shock protein family H (Hsp110) member 1)
- PNISR (PNN interacting serine and arginine rich protein)
- AUTS2 (activator of transcription and developmental regulator AUTS2)
- ATRX (ATRX chromatin remodeler)
- SP100 (SP100 nuclear body protein)
- SMC1A (structural maintenance of chromosomes 1A)
- TTC17 (tetratricopeptide repeat domain 17)
- EEF2 (eukaryotic translation elongation factor 2)
- RPS2 (ribosomal protein S2)
- GNL3L (G protein nucleolar 3 like)
- ARHGAP5 (Rho GTPase activating protein 5)
- PNN (pinin, desmosome associated protein)
- FOXO3 (forkhead box O3)
- SMARCE1 (SWI/SNF related BAF chromatin remodeling complex subunit E1)
- RET (ret proto-oncogene)
- PTPRD (protein tyrosine phosphatase receptor type D)
- MSI2 (musashi RNA binding protein 2)

Decreased expression (100):
IGF2, AKAP12, DDX1, NDRG1, VIM, GDF15, GAPDH, NRG1, REV3L, PABPC1, ACTG1, CEMIP, GBE1, CDH10, LIMCH1, RPL35A, IER3, RTN4, STC1, B2M, MACF1, GULP1, PDE4D, NFAT5, RPS24,
ENO1, ACBD3, WDR45B, RPS6, PTMA, MEF2A, RPS8, DCAF7, RPL34, FNBP1, USP34, P4HB, SLC25A37, RBPJ, HMGA1, ZBTB20, S100A6, SOS1, KPNB1, RPLP0, TOMM20, SEC31A, KDM5B, RPLP1, EFNA5,
GCC2, ANKIB1, B3GALT1, VDAC1, RPL11, AGAP1, BPTF, SYT1, UBE2O, MARCKS, TPT1, HMGA2, FTH1, RPL19, ANGPT1, MAML2, COL4A5, CD36, LDHA, EPAS1, PGK1, GLG1, TBC1D22A, ZFP36L1, DLC1,
RNMT, SRP72, SETD5, TRIO, MTDH, GOLGA4, ZNF292, COL1A1, PHLDA1, KCNMA1, COPA, BNIP3L, TOB1, NUCKS1, SERPINE1, PFKFB4, PIBF1, KIAA1217, NCAM2, TENT5A, RPS25, P4HA1, SCN9A, MAP1B, TTC3
